Set: CRCGN010_HEPG2_24H:C21
Species: Homo sapiens
Database: Harmonizome dataset Carcinogenome Chemical Perturbation Carcinogenicity Signatures
Description: mitoxantrone 5.0 um perturbation at 24 h in HEPG2 (Carcinogenome)
Set type: small molecule perturbation
Association: gene-small molecule perturbation associations by differential expression of gene following small molecule perturbation
Measurement: gene expression by L1000 assay

Increased expression (1000):
PTPN6, H2BC21, TIMP2, UBE2L6, GHR, MEST, H2BC12, TRAPPC6A, IFNAR1, MSRA, GFOD1, CXCR4, TENT4A, PPP1R13B, IL1B, CIAO3, PTK2B, NMU, ITFG1, CTSL, SOCS2, MAP7, GADD45A, FUT1, SMIM40,
CHAC1, ARL4C, GPC1, ZFP36, SOX2, CPSF4, MCOLN1, TSC22D3, CTSD, HTRA1, GADD45B, DFFA, TERT, PLP2, EDN1, BLCAP, NOTCH1, RFNG, CDC45, MMP2, CAPN1, SLC27A3, NPDC1, CEBPD, ARID5B,
PLA2G4A, ATP11B, UBQLN2, RBM41, SHB, TSEN2, PTGS2, PIK3CA, ABHD4, PRR15L, NGRN, PRKX, SCRN3, IGFBP3, STK10, PTPRK, STIMATE, TRAP1, CCRL2, RAB21, FAABTP, EXPH5, USP7, FAIM, TFAP2A,
INPP1, UNC13A, PMAIP1, DPYSL3, LYN, ANO10, P4HTM, SH3BP5, ZNF623, AP3B2, PPIE, LSR, GNAI1, APOBR, MAMLD1, PAFAH2, MLLT11, USP53, PRCP, ROBO3, RPS6KA6, SQOR, LPAR2, FZD1, TBX5,
ZNF362, NVL, FGFR2, ADGRG1, THAP10, ADIRF, DYRK3, ECM1, KIAA0408, ARMCX5-GPRASP2, PRKAG2, TRHDE, PEX11A, RAC2, DNASE1L1, PLCH2, FGF23, CYB561, MOCS1, CAB39L, IPO13, CCDC85B, ZKSCAN4, GPR45, H1-2,
INA, RTL8A, PCDHA9, ICAM5, SGCB, PROZ, BUB1B, FLT4, SNX7, LPAR3, XPNPEP3, PHAF1, SLC2A11, NUCB2, CHRNA10, TLR3, KCNS3, H2AC19, MBTD1, EFR3B, ABHD6, KIR3DL1, TAS2R10, STEEP1, ZNF250,
AMELY, PTPRS, CTNND1, NHLH2, SBDS, RALYL, CD5L, H2BC9, ZBTB3, ZNF440, AMOTL2, CCL2, VN1R1, PDE5A, MMRN2, COLEC10, L2HGDH, GNAT2, DLK2, SORBS3, CPLX3, EXT1, ZIC3, TBXA2R, ELAC1,
DBF4B, PSMB10, CAMK1D, HPSE, HEBP1, GJB5, CD200R1, CRMP1, TAGLN3, EXD3, SLCO3A1, LRAT, ZNF514, C5AR2, ZNF74, KIAA1614, CYP39A1, SNX13, SCPEP1, TRIM46, GHRH, TESK1, ST18, PLGLB2, SSTR2,
AIPL1, RAI14, PGAP4, TEP1, ZFR2, LGMN, TMEM212, EXO5, FRMPD1, SYP, EPHA7, CAMSAP2, GPR50, KCNJ2, ZNF75D, DOCK3, KLHL27, TMEM35A, SLC30A4, RNF44, GPR18, CYP26A1, NEU2, MYL9, ZBED8,
PERP, ADAMTSL2, LY6G6C, SPIN2A, IFT54, ACKR5, GPR87, PACSIN1, RIPK4, CD160, FAM246A, ANO2, KLHL1, CEBPZ, RIPK1, MUC1, DCC, NHLH1, MAGI2, CORO1A, PSME3IP1, KCNJ5, OLR1, ZNF589, RAI2,
EMC10, ERVMER34-1, CIRSR, HLX, ANGPTL3, TSPAN12, ZIM3, CSNK1E, ST7L, IFT22, KCNB2, PTPRF, PTPRB, XRCC2, MMP24OS, GPRC5D, HAO2, FGF5, PCK1, FOS, HTR1A, RAMP2, IKZF4, KCNA4, ACVR2A,
THSD4, H2AJ, B3GALT2, JAG2, ZNF248, UGT1A8, NKAIN1, NGFR, FRMD4A, SUPV3L1, LDOC1, CRTAP, TMSB4Y, HSPB1, ABCG4, FAM234B, CCDC30, NIPAL3, FCHO1, LRPAP1, CLN8, FCN2, GRN, IFNA6, CCDC71,
BDKRB1, NTAN1, CD9, ZNF34, PTPRU, H1-5, MMP24, ZBTB6, CHRNG, FOXF1, PBLD, GBX2, ALAS1, CHST4, PEDS1, YPEL5, TRHR, DSE, CACNA2D1, HUNK, CALHM2, NALF1, NHERF4, SPI1, TES,
FSCN2, GRM8, GTF2IRD2B, SCN4A, LOC102725023, ACKR3, THNSL1, POLH, LOC122526780, RTN2, ADRA2B, GINS4, BPHL, KIR3DL2, DUSP4, OR7C2, ARHGEF9, ETFDH, GNL1, WNT11, KIAA0319, SLC16A8, BAMBI, KRT32, CEP41,
TBX6, E2F2, NOL3, TAS2R7, TMEM259, FLT1, TYROBP, CHRM2, NEUROG1, ZNF500, DDB2, GNB3, CYCS, OTUD7B, INPP4B, KIR2DL5A, H2BC5, LRRC49, KCNA10, DUSP28, RBFOX2, CCDC144A, TAS2R16, REM1, FSTL4,
GNAT1, NNAT, GDAP2, TMEM35B, ACTL6B, ARPC2, ULBP1, CYSLTR1, KIR3DL3, CDH22, ZNF749, ADRB2, H2BC15, MYLIP, SLC75A1, EYA3, PPM1E, IFT70A, MAPK8IP2, TMEM40, ALOXE3, MYCL, LMAN1L, RIC3, PRMT8,
KIFBP, WNT8B, DNAJC28, F8, SLC17A5, SEMA3E, H2BC3, VSX1, SPATA7, CRIPTO3, SYNPO2, PRKCQ, HCN4, ATP6V1B1, CSF3, GRIK1, ACVRL1, TAS2R9, RNF125, JCAD, TLX1, GEMIN8, ZNF257, KL, GPR85,
HYAL4, RDH16, CNTN2, CBLN1, LINC02854, ITGA8, AGER, ABLIM3, VRTN, RTN1, BRSK2, KIAA0930, CDK3, SEMA5A, ZSCAN9, TAOK1, KLRD1, PTMS, HOXA3, TEX13A, TSPAN3, PRDM14, SLC18A3, CD300A, AJAP1,
GPR75, OR2C1, ADH1C, PRH1-TAS2R14, WRNIP1, AIFM2, SLC6A9, VEZT, IKBKE, ATG10, CNTNAP3B, STX4, GRIN2A, PLCB3, IQSEC2, OR52A1, YIPF4, TEX14, ECHDC3, SCIN, ARPIN-AP3S2, SDC1, MC5R, PTPRR, KIR2DS2,
HSFX2, PROP1, VPS35L, CRHBP, GABRG3, CDIP1, CA4, RBM8A, NTF3, SCD5, BCAS2, LMX1B, RGCC, MBD5, TRMT2B, AIRIM, GDF2, CLIC5, ID2, EGF, TCEANC2, FGF18, CYP4B1, ZNF154, ADRA1A,
LGI2, CPLANE1, XCL1, CHRNB4, SPINT1, KLRC4, COL4A1, PHF13, GPR12, MASP1, DCX, EML2, ONECUT1, EDN2, KCNAB1, MID2, PIK3R3, ANKH, ITGA1, HOXC13, ACOT11, GRHL2, VSIG10, STMN3, BTBD7,
ZIC4, PLPPR4, PODNL1, TNIP1, METTL8, PLA2G2F, ST8SIA3, NMBR, EID1, PMCH, SMAD6, SSTR4, TEK, PPFIA3, GALP, GTF2H3, BRINP1, FKBP6, LRRK1, CLCN1, DNAAF3, ADH1B, PCLO, GNRH1, LOXL1,
ARHGAP44, NDST4, CTSO, PSG11, AKAP8L, METTL2A, CAMKV, PSG7, NKX6-1, ZNF235, SEPTIN5, CELSR3, NIPSNAP3B, HEG1, CD83, ATP6V1G2, CDC42EP3, MAGIX, PRAMEF10, NOPCHAP1, EFCAB14, MPP2, ZNF157, GJB4, FGF3,
NRIP2, DIPK2B, SAMD14, SLC15A3, CEMP1, PTPN14, PCDH8, CACNA1C, HSPA1B, PLEKHH3, SLC15A1, TRO, ADCYAP1, RFX3, ADAMTS20, ARMCX4, PRDM9, MYCN, MAFK, ESRP1, RRH, L1CAM, DAPP1, EFNA5, MYF5,
DKK2, IMPG1, FUT5, PPFIA2, NPHP1, PRTN3, CCDC121, DECR1, KCNA1, KLF8, ZNF536, BHMT, CDKL3, SEC14L5, ECM2, RND3, PRSS12, CKMT1A, ZNF345, TMEM184C, NEUROG3, LOC124900193, FEZF2, CYP2C8, PRX,
OR2B2, GABRA4, ZNF112, HECW1, OR12D3, HABP2, KIR2DS4, ZNF471, GABARAPL1, MYH15, SLC16A2, SOX11, EMP2, POU6F1, SLC19A3, OR10H3, ARAP3, OPRK1, EPAS1, SLC4A5, KRT3, REL, ELOB, KLK15, PCDHGA11,
RUSC2, PNRC1, DKK3, SRD5A3, KCNJ14, H2BC17, SIGLEC6, TAS2R4, NFKBIE, TDRD12, WASHC5, BEST2, ZDHHC11B, KCNAB3, HCK, KCNH6, IER5, IL1A, SPTLC3, SARM1, GM2A, LRRC8E, PCSK6, WDR5B, GNGT1,
PDE6B, FSD1, FKBP4, PSG2, EPHA3, EPX, MN1, TAAR5, S100A14, ARC, ARHGEF16, GP9, NHERF2, MACO1, PI4K2A, BEX4, PRDM1, HPCAL1, CASP10, NXPH3, VWA7, PDE6H, CYP4A11, N4BP3, CATSPER2,
LPA, DBT, SLC28A1, CRX, PRAMEF12, SLC17A4, FABP2, ZNF573, NEUROD1, ADAMTS8, ATG12, H2AC7, INKA2, KHDRBS2, ATP10B, EFNB1, GRIK4, QTMAN, DGKA, FAM204A, ADH1A, G6PC2, LITAF, CYP1A2, TREX2,
TBX1, CD52, MTMR1, CDK5R1, GRIN2B, CRLF2, PCSK2, ADAM2, CLEC1B, OTULINL, PCDHA2, KIR2DL4, FMO4, PSG5, HSD11B2, BTBD8, RASA2, SLC10A3, SORCS3, RAB13, TACR3, LRCH1, CDH6, GBA3, AIG1,
KLRF1, MSLN, NOX3, RAPGEF5, RUNDC3A, PLEKHA2, KCNC4, PKMYT1, XDH, DCAF4, DRD2, BORCS8, OSBPL1A, ZNG1A, C2CD2L, TAS2R8, FABP6, TACR2, RAB43, SBSPON, ABHD18, PICK1, GRAMD1C, FZD8, SLC27A6,
DEGS1, ANGPTL2, CEP152, LAMB4, GDAP1, ADGRA2, ZNF234, PCDH12, SPEG, PLA2G4C, CNKSR3, FABP3, CPNE7, TRPC4, MORN1, GCNT4, NACAD, H2BC4, SEPTIN4, AKAP9, HDAC5, HOXD9, IL37, TLX2, CABP2,
THSD1, DUOX1, OPN1MW3, STEAP3, UCP1, DNMT3A, ADGRF1, IL25, PKD2L2, PIGU, FCN3, TOP6BL, AVPR2, HOXD3, GATC, PLA2G12A, ZSCAN26, FBXW10B, NCF2, SKIL, NTRK1, SEMA4F, NEUROD4, NR1H2, ALX3,
NCF1, MSANTD3-TMEFF1, SLC22A13, ENPP4, RBPJL, FAM131B, ADAP2, NTN3, ELOVL4, CCDC25, ADCY9, JPH2, ITGAE, STARD8, RASL11B, E4F1, SEMA3D, SLC22A2, ZW10, MYL6, TMEM59, AMPH, SPRYD7, KCNG1, GDAP1L1,
ZMAT4, FAM149B1, CYSLTR2, IRF6, ZNF221, NDUFAF5, FETUB, ADAM9, SLC20A2, FRAS1, HRK, HAP1, SYNDIG1, LAP3, PRKG1, KCNB1, AOC2, EPN3, P2RY4, ERCC5, ERC2, CAV1, ZNF611, ARHGAP28, S1PR5,
MYBL1, SRPK3, GDF5, CLEC4M, SCAI, INSRR, TBC1D22B, TCP10L, H2AC6, STYK1, MYCT1, ENDOU, PXDN, CLDN17, DCAKD, ZNF506, EYA1, GRIN2C, KRT12, GABRQ, KHDC4, EML3, PLXNA3, KDM8, PITX2,
ZNF721, EML1, STARD5, CNPY4, ARNT2, CNIH4, SLC8A2, OR3A1, MSR1, NANOG, HMX1, ELAVL4, OCLN, PBOV1, ZNF180, PELI1, MEFV, GPR162, PDE12, S100A5, LOC124904942, FZD10, SRI, KIAA0040, POU4F2,
RAB40A, FOXP3, SLC1A7, ZNF205, FOXD2, LRRC14, CDH8, ARHGAP8, B3GALT1, PLCL1, PRSS16, BTC, TRIM62, MOB3B, HOXB1, RGL4, TMEM80, FRMPD4, SCNN1A, CEBPE, GUSB, ITSN1, EGFL8, DNAH2, HOXA2,
ZBTB7C, MSX2, CES1, SCN8A, RFPL3, ADAMTS13, MSI1, CXXC4, GNG13, AKAP5, CEP70, EXOC6B, LOC100996709, INSM1, KDR, NCR3, RALA, PTCD2, RGS19, TP53I11, DHRS3, EFCAB6, KIF26B, PPP1R17, GALR1,
SEZ6L, SLC38A4, CUL3, VGLL1, WNT7B, SALL2, PECR, POU2F3, PSG4, MAPK11, IL10RB, CNTN5, MAB21L1, ZNF835, EGLN3, ROM1, SLC6A16, PCDHGA8, HTR1E, WDR62, DIAPH3, LINC02210-CRHR1, IFNW1, NOTCH4, ADGRE5

Decreased expression (743):
PLEKHJ1, LBR, MELK, GLOD4, UBE3C, TCERG1, ARFIP2, MYC, TIMM9, PSMG1, PPP2R3C, CASC3, DNM1L, SACM1L, PUF60, MRPS2, SUV39H1, CEBPA, TATDN2, CLTC, POLE2, CDC20, CCDC86, NFKBIA, ETFB,
TCTN1, MRPL12, MAP3K4, CCNA2, DHX29, AMDHD2, IARS2, ABCF3, PLK1, CASP3, THAP11, CDC25B, PYCR1, ZDHHC6, KEAP1, SLC25A13, INTS3, CDK6, GALE, ANKRD10, ABL1, UGDH, LDHD, LPGAT1, CDK7,
TXLNA, CCNB2, TOP2A, NUP85, ENOPH1, IDH1, BLVRA, BLMH, DSG2, G3BP1, RPP38, C2CD5, TRAPPC3, HERPUD1, SLC25A46, USP1, RRAGA, AARS1, HMGA2, TXNRD1, NCK1, KIF14, EPB41L2, MAPK1IP1L, TLCD3A,
FASTKD5, BCL7B, CARMIL1, RPS6KC1, SCCPDH, CNDP2, DDX10, STUB1, HMGCS1, LOC124907782, BDH1, ABCE1, AFG3L2, IDE, PLS1, PIP4K2B, C5, IBTK, MARCKSL1, ICAM3, SPAG4, ERBB2, PCM1, POLR2I, SLC35F2,
RBM14-RBM4, XPO1, COG4, DCK, USP22, MAPK6, CCT3, CHMP6, ACOT9, NLRP2B, BAG2, ALG6, PMPCA, LYPLA1, ANXA7, EGLN2, NPC1, TBC1D4, MACF1, RIOX1, BNIP3, PSRC1, AATF, CRLF3, CKAP5,
SPDEF, PKIG, IFRD2, CLPX, NSMF, RNF220, HSD17B11, NNT, ASCC3, EEIG1, GTF2E2, CHEK1, AGMAT, NOC3L, LASP1, NCK2, CARM1, RRP1B, KLHL21, PTPN12, TRPC4AP, CUTC, EAPP, MSH6, GOLPH3,
EDC4, FAM216A, CDK1, ARPP19, IGF2BP2, FAM222B, TLE1, PNKP, GET1, ZNF593, ELAVL1, AXIN1, GALK1, PRMT3, AURKA, SEC16A, DLGAP5, TPM1, CSTF3, PLIN3, EML4, ERAL1, RSAD1, SSUH2, CCT4,
ERO1A, MRPS7, ANKRD27, GMPPA, PAXIP1, CENPN, ARF5, RFC2, ANKRD17, THAP12, GTPBP6, CLTA, DCPH1, PTOV1, ZNF106, ASF1B, COPB1, TIMM13, SMC4, SRMS, ADAM10, PUM2, NUP133, ASPM, TFB1M,
RNPS1, DBF4, EBNA1BP2, GTF2A2, SPTAN1, DDX54, UCHL5, NPR2, RNMT, TESC, JMJD6, RPS6KA3, PDF, UBP1, SAC3D1, MAP3K1, PAFAH1B3, CHKA, RPL36AL, NPM3, CWC25, ATP1B1, NAE1, NELFB, SEH1L,
LTF, EPS15, VPS4A, GRWD1, MPZL1, CTDSP1, FAM168B, GOLGA3, TOMM70, HDAC2, HACD3, CDK2AP2, MVP, LRRC59, DAZAP1, CYTH1, IQGAP2, PDS5A, CHPF2, SRP54, SUZ12, DONSON, FKBP11, SMAP1, SDAD1,
KIN, TMEM147, TGFBR2, IMPA2, GCNT3, MRFAP1L1, PPP1R8, YARS1, TSPAN14, GEMIN2, TBL1X, POLR2F, PMF1-BGLAP, TRAPPC4, GMDS, TIPIN, PGM1, LARP4, SHCBP1, VAPA, PSMD3, WDR82, RNF4, PUM1, STOML2,
CTR9, STAT5B, RANGRF, RBM28, CAPN7, MKRN2, FBXO7, ENDOG, PDCD5, GNE, STK25, AKAP11, GABPB1, EIF4EBP1, NPLOC4, EIF4ENIF1, SSNA1, ALDH18A1, PTCD3, LRRC20, ATP7B, SERBP1, CDKN3, CLIC4, NARS1,
MEMO1, HIF1A, ODF2, DCP2, VGLL4, PSMG2, PYGL, WDR12, TMEM135, HMG20B, FAT1, RBM6, MRPS17, TBC1D3G, WDR6, CMC2, TRIM28, CEBPG, VTA1, RBBP4, SLC7A1, DTYMK, CDC123, SUPT16H, TTC27,
URM1, CHI3L2, RHEB, HS2ST1, IGFBP1, SNUPN, MRPL46, PIK3R4, MYLK, DAG1, MYO5C, NOLC1, ISOC1, RTCB, MRPL16, SYNGR3, NARS2, TRIB3, COPZ1, HKDC1, CHMP4B, U2SURP, CBFB, HMOX1, TACC3,
TRAK2, PEPD, HNRNPF, PRPS2, INTS13, ZNF443, DIMT1, CDKN2A, PCYT2, RBM15, KIF13B, FOXK2, ZNHIT6, ADO, ZNF518A, PRPF38B, YTHDF3, OXA1L, FBL, KDELR2, RTRAF, IMPA1, PAAF1, RHOT1, ASPSCR1,
COASY, NENF, ZNHIT3, TRAF4, WDR43, HEATR3, CCT6A, MRPL17, EIF3B, ZPR1, WASHC4, MAD2L1, SF1, SCAND1, MED28, CHPT1, TRAPPC8, CHD1L, VCP, MRTFB, MNAT1, DHRS2, TOP2B, MYBPC1, IPO7,
TSLIG3A, GGNBP2, ZMIZ1, RPAP3, PPIP5K2, IPO5, ASNS, WDR1, ANAPC15, PSMC6, BLTP3B, DHRS11, NMD3, SLC30A10, HDAC1, EXOSC9, SEC23A, TM9SF2, XPNPEP1, LPP, KLHDC2, POLR1A, PREB, TYK2, CXCL5,
PBK, ECD, CLUH, MRPS16, NSMCE4A, AHSG, UTP20, POLDIP2, CST3, HLA-DRB4, NAT10, PDCD2, R3HCC1, FRAT2, ZNF146, CNOT7, STMN1, JPT1, RFK, HMGCR, SAP130, ENTPD6, AP1AR, CDC6, IDH3A,
KANSL1, UROS, MICU2, PRPF39, NISCH, SERPINC1, CCT7, EPRS1, WTAP, PEBP1, IGFLR1, DHX30, FKBP3, SNX6, CTSH, RRS1, INTS15, ZNF282, ARMC1, ZBTB25, NME4, HNRNPR, TNFRSF1A, SOX4, NACC2,
KIF2C, IGFBP4, MAP2K4, LSM2, MGA, TBP, NOL8, UPF2, PRUNE1, HAS2, SEC61A1, STAMBP, APOH, PUS7, CST2, PMP2, SLC17A9, TAF15, SHOC2, WDR7, PRPSAP1, SORL1, RACGAP1, NEK2, FAM193A,
ZBTB35, NEMF, BLTP2, NAP1L4, GALNT10, SNAPC1, SERPINA3, QDPR, MED24, IMPDH2, CYREN, SNX17, YWHAH, TFB2M, RAB22A, BATF3, TARS1, PFAS, SLK, CENPA, CEP55, DYNC1H1, SNX11, LRRC47, NOP16,
MOGAT2, ARCN1, PPP1CA, TMEM97, SBNO1, KDM3B, SUMF2, IARS1, SCAF8, SIX1, SPHK1, ADAR, SNX5, SLC19A2, ZNF672, SMARCA4, RAB4A, USP14, EMC8, SS18L2, S100B, COG2, RBM15B, ARGLU1, SAP30,
TUBG1, CAMKK2, HNRNPA2B1, SETX, STAT5A, TGDS, CHUK, DNAJB2, VMP1, GCAT, SLC43A1, GNL3, CTPS1, SQSTM1, SOAT2, CHMP1A, STAT1, UAP1, RHOF, SF3A2, TMED3, ARL6IP4, SERPINF1, FAH, ATF4,
SRPRB, MBNL3, CHST11, ANAPC5, PIAS3, CBX3, SRSF3, PLEKHB1, FAF1, DDX28, GNPAT, RAB15, NRBF2, ITGB3BP, GEMIN4, MICALL1, MRM3, MSL1, PDCD6IP, SLC39A4, TBCB, C1GALT1, XPOT, FEN1, FCHSD2,
HNRNPDL, NT5DC2, TMEM11, NEK4, CRLF1, IPCEF1, APOA2, GPX4, SETD1B, PFKP, EMC6, SIAH2, NDUFS2, SLC37A4, SLC7A5, MRPL23, MTG1, KIF11, IQSEC1, TRAF1, NCOA6, CDK12, MALT1, VPS51, IST1,
UTP6, MCM10, NANS, EMID1, TASOR2, DCXR, TPR, NDUFV2, CXCL8, DDB1, CARS1, LANCL2, CPPED1, UCK2, BATF, GSTK1, DNAAF2, NPC2, PLP1, MRPL4, HAVCR1, SLF2, SLC27A5, TRIM37, HDAC4,
APOA1, MID1IP1, LRRC40, ATP5MC1, RAI1, MCRS1, PIP5K1B, DDX39A, YKT6, POLA1, SRSF9, SNF8, TNNC1, MEAF6, PACSIN3, SF3A1, STARD3, CPSF6, SRRD, PSMC4, NUP43, WASF2, RDH11, C1S, SERPINA2,
MLEC, ALDH1A1, KIAA0232, GRSF1, RBBP7, LSM6, SACS, POLR3D, CENPT, CMPK1, RABGEF1, SLC2A6, SELL, ELAPOR1, PRKDC, PRRC1, MRPL19, EDEM1, NUP88, TARBP1, VCPKMT, NLE1, ASDURF, SLC25A44, DENND5A,
RGS2, REXO4, SMG5, BCAS3, NRIP1, GMPPB, SETD5, ABCC2, ZZZ3, SMG6, ODAM, GNA11, ATOX1, PIK3R1, NAV2, CHERP, GCNT1, CEP43, PRPF18, COL18A1, POLA2, RUVBL2, EFHD2, RGN, ARFGAP3,
ZNF207, NUP98, NGLY1, REV3L, MRPS35, COMMD3, ACAA1, PTER, TMEM267, SMIM10L1, ETV5, SPATA2L, LYSET, COMMD3-BMI1, RELB, MAGEA1, TMX1, AKAP8
